CPC013 NPC 24H-BRD-K68437527-10.0
Homo sapiens, Enrichr library LINCS L1000 Chem Pert

Set type: genes differentially expressed after treatment with a drug or compound
Resource: https://clue.io/

Up-regulated or higher (61):
- ADAMTS7 (ADAM metallopeptidase with thrombospondin type 1 motif 7)
- ADCY1 (adenylate cyclase 1)
- AOC2 (amine oxidase copper containing 2)
- ARPC2 (actin related protein 2/3 complex subunit 2)
- ASAP2 (ArfGAP with SH3 domain, ankyrin repeat and PH domain 2)
- ASGR2 (asialoglycoprotein receptor 2)
- ATF2 (activating transcription factor 2)
- ATP6V1E1 (ATPase H+ transporting V1 subunit E1)
- BRCA2 (BRCA2 DNA repair associated)
- CALU (calumenin)
- CDH3 (cadherin 3)
- CDK10 (cyclin dependent kinase 10)
- CEP76 (centrosomal protein 76)
- CLEC16A (C-type lectin domain containing 16A)
- CNPPD1 (cyclin Pas1/PHO80 domain containing 1)
- CPD (carboxypeptidase D)
- CPOX (coproporphyrinogen oxidase)
- CRYGB (crystallin gamma B)
- CTSL (cathepsin L)
- DNMT1 (DNA methyltransferase 1)
- DPF2 (double PHD fingers 2)
- DUSP22 (dual specificity phosphatase 22)
- DUSP26 (dual specificity phosphatase 26)
- EPHX2 (epoxide hydrolase 2)
- ESR1 (estrogen receptor 1)
- HMOX1 (heme oxygenase 1)
- HUWE1 (HECT, UBA and WWE domain containing E3 ubiquitin protein ligase 1)
- IGHM (immunoglobulin heavy constant mu)
- IL16 (interleukin 16)
- ITCH (itchy E3 ubiquitin protein ligase)
- ITGA8 (integrin subunit alpha 8)
- KCNJ12 (potassium inwardly rectifying channel subfamily J member 12)
- KCNN4 (potassium calcium-activated channel subfamily N member 4)
- LILRB3 (leukocyte immunoglobulin like receptor B3)
- MAP2K2 (mitogen-activated protein kinase kinase 2)
- MEIS3P1 (Meis homeobox 3 pseudogene 1)
- MT1G (metallothionein 1G)
- MTMR7 (myotubularin related protein 7)
- NBR1 (NBR1 autophagy cargo receptor)
- NCR3 (natural cytotoxicity triggering receptor 3)
- NOP14-AS1 (NOP14 antisense RNA 1)
- NPDC1 (neural proliferation, differentiation and control 1)
- NPRL3 (NPR3 like, GATOR1 complex subunit)
- PKLR (pyruvate kinase L/R)
- PLCE1 (phospholipase C epsilon 1)
- PMS2P5 (PMS1 homolog 2, mismatch repair system component pseudogene 5)
- PSMB1 (proteasome 20S subunit beta 1)
- PTMA (prothymosin alpha)
- SFRP1 (secreted frizzled related protein 1)
- SOS2 (SOS Ras/Rho guanine nucleotide exchange factor 2)
- TBC1D1 (TBC1 domain family member 1)
- TDRD3 (tudor domain containing 3)
- TERF1 (telomeric repeat binding factor 1)
- TJAP1 (tight junction associated protein 1)
- UBR7 (ubiquitin protein ligase E3 component n-recognin 7)
- WFDC8 (WAP four-disulfide core domain 8)
- ZKSCAN5 (zinc finger with KRAB and SCAN domains 5)
- ZNF839 (zinc finger protein 839)
- ZNF93 (zinc finger protein 93)
- ZNRF4 (zinc and ring finger 4)
- ZWINT (ZW10 interacting kinetochore protein)

Down-regulated or lower (52):
FBXO38, RARB, CD207, P4HA2, HCG4, NTRK2, BCLAF1, GNB5, ARRB2, UTP25, RETREG2, C6orf62, DTNA, PMPCA, FAM149B1, BTG3, ANAPC5, FASTKD1, REX1BD, PNLIPRP2, BAZ2A, ABCC3, DPT, APBB2, APOE,
CHD7, HAVCR1, ALOX5, ABHD5, FOXO3, ARMC9, MTFR1, DCBLD2, FH, ACAT2, H4C4, ARHGAP25, UTP14A, ANXA11, BCL7A, NRG1, LINC00652, CALM1, BRD3OS, DKC1, KIFBP, DNAJC9, HBS1L, EI24, IGFBP1,
SKIC2, DHRS9
